O3FAR1 knockdown 96h HEPG2
Homo sapiens, Enrichr library L1000 Kinase and GPCR Perturbations

Set type: genes differentially expressed after knockdown, knockout, mutation or overexpression of the named gene
Resource: https://clue.io/

Up-regulated or higher (300):
RFXAP, FMO5, MSRA, ZFP64, GJB1, RAB26, DMAC2L, TEX13B, RBM26, PDCD5, LYN, CRYGD, SNTB1, CCDC30, PTTG3P, HSD17B8, MCF2, RPA4, SELE, OR7A5, RPL32, ELAC1, CYTH1, ME1, ZSCAN12,
ABCB11, USP24, GLYAT, PSAT1, RIDA, E2F4, ZIM2, SNX17, FAM124B, TFR2, ZIC4, SRSF11, TIMM10B, EXOC7, SLC26A1, RING1, CDON, FTO, CPAP, ENPEP, IL12RB1, OR7C1, ZNF768, RABEP1, ARHGEF10,
C2orf72, GSTM1, TNFSF18, ATXN8OS, OLFM1, RNASEH1, DHX34, PCNP, HSPA8, PADI3, RPS4X, ERBB3, SMAD5, MRPS12, GBX1, RPL10A, STRN4, SLC66A2, EEF1A1, RNF6, EED, UBA52, ZP2, XPO7, DGCR11,
RFX1, EIF4E2, CPN2, ZNF518A, FADS2, TP53, CATR1, ZNF146, SERPIND1, SOCS1, TRANK1, ELOB, ZFYVE9, ADRA1B, OGFOD3, PWAR5, BIN3-IT1, EWSR1, SAMD14, QKI, ARMCX5, HMGB3, SZRD1, DDX28, PTPA,
CETN3, ULBP1, ZFYVE16, SLC38A3, THOC1, P2RX2, ZNF839, IFNB1, EEF1G, SARS1, HDAC3, H2BC5, ESR1, DPF1, MAGEB3, HNF4A, PDX1, RPL28, CADM4, GNL3LP1, NCBP1, CYP11A1, MCF2L2, GLI3, MYH13,
GABRR2, TSR1, SEPTIN9, GRIA1, KSR1, MTF2, SNHG20, OBI1, CA5A, PSMD4, EXOC6B, CFHR2, ZNF696, GSTA1, ATF7, TNXB, ZNF614, TCP10L, RPL30, NEU3, NECAB2, HUWE1, CYP2A7P1, AARS1, RPS19,
HTR6, ARPP19, BANF1, TUBGCP2, SPN, PDPR, SCN2B, HLA-C, NHP2, PRPF4, H2BC15, GCC1, ZNF480, LAMA4, RPS29, CTBS, ANAPC10, HCFC1, LOC100131298, FLJ20712, CA6, INHBE, ALG13, CFHR5, GFOD1,
RO60, CYLC1, CRAT, PLEKHA2, RPL21, RPS23, TLE1, DXO, GPATCH1, TATDN2, LINC00328, ACKR5, ZNF136, AGXT, POLR3G, ZBTB40, FOSL2, RPRM, NPFFR1, SIK2, KLHL1, AQP4, TOMM70, RPL15, ERCC8,
FETUB, FUS, DIAPH2, RPL7, KIF2A, LSM4, MYCT1, FOXO4, HELZ, STAT6, HAUS6, TMEM8B, ACTA2, CNR1, TNS2, DOCK6, PSG7, SLITRK5, ABL2, CARD8, CYRIB, CHRND, EYA3, RPS6KB1, TIMM8A,
CHP2, PIP5K1A, PDE7B, SIRT6, APOC3, GP5, LOC100506571, FOXD3, INPP5A, PTK6, LRRC61, ADAM20, LYZL6, NR6A1, RPS6, SCN1A, SUMO3, CCL17, MAP7D3, OSBP, NPLOC4, PAK6, PHGDH, GCDH, RPIA,
PHLPP1, CCL16, SIAH1, C11orf21, RPL10, RPS16, P2RY1, LAS1L, POM121L2, HEBP1, HNRNPUL1, PABPC1, ZKSCAN1, RFX3, POU3F1, ABCC3, RPL18, HPCAL4, NR1H4, IGHV5-78, HSF2, DMAC2, INTS11, TBCD, ACTG1,
UCHL5, NPHS1, SNORA21, GPATCH2L, ERICH1, MRPL16, DDX51, RAB9A, ZNF551, HES2, SARDH, SUPT4H1, RNF19A, RPS3A, TBC1D13, RNF187, NOSIP, EYA4, ID2, EMID1, DEFB4A, C8B, FOXL1, MADCAM1, KHK

Down-regulated or lower (300):
YWHAQ, ZZEF1, UBL4A, NUBPL, GDF2, TMEM223, ITPR3, CRHR2, LGALS4, FGF23, TAC3, ATP2A2, TUBA3C, MEGF9, PTPN21, PPIL2, UBE3C, SYBU, AANAT, SOCS3, TNFRSF21, RAD51D, PIGQ, LCAT, RAB5IF,
LOC100129648, DNAAF8, TREX1, CC2D2B, SLC25A13, COL17A1, LAX1, RPL13P5, ARMH3, F2RL2, EXTL1, SEMA4F, CDCP1, MRPS18A, CHST4, KCNA2, CEP55, CHMP2B, ANXA13, UBC, ANKS1B, POU3F3, PRKRA, RAB36, TNFRSF1A,
CDH20, ZDHHC17, INSR, SLC35F6, GDF15, OR7E47P, RHBDL1, SNCG, HMGXB3, ATOSB, DNAJA1, TRAPPC4, VPS33B, WDR37, PERP, EPX, PLCH2, CACNG5, LOC282997, DHRS12, CHRNE, DST, NLK, TCN2, OR1G1,
ASPA, PYCR3, MPPED1, ABCC10, HFE, TRAM2, FOXN3-AS2, DUSP10, KRT36, PTPRS, NR2E3, RAI1, SLC25A42, SBSPON, TFRC, STMN4, S100A13, ZNF343, KIF5B, ILK, NHLRC2, PCDHA3, ILKAP, PAOX, ARSA,
NOL6, KRT84, CMKLR2, OR5I1, ARR3, AOPEP, KLF5, CHRNA4, FEZF2, CDC42EP2, LARP1, HBB, RPL35A, NUP85, SIGLEC5, MAST1, PRKCG, SSTR5, DPY19L1P1, ALG3, PPP1R3A, FBXO41, KIF18A, PVR, PGLYRP1,
RALGAPB, STT3A, KPNA6, C3orf36, ATP6V0D1, PADI4, SLC25A40, INPP1, ZNF3, LIMK1, PRDM1, CARD14, GPR35, OR1F2P, VPS41, NEK1, SLC34A1, ZNF512B, TUBA1B, CLDN18, KIFC3, FOSL1, EML4, MAPK13, SEMA3F,
HACD1, MAGI1, GALNT6, HOXC5, HOXA3, ARHGEF40, UBQLN3, COPS7A, MPIG6B, CRELD1, MS4A2, TUG1, SLC75A1, DNAJC9, FGD6, FN1, DRD2, NDUFA9, TRPC7, TECTA, HYAL2, LARP4B, SLC22A8, SCIN, JPT2,
PLXNA1, CCDC9, AOC2, TRMT112, RHAG, PPIP5K1, SDC1, IGF1, LOC57399, HLA-DRB6, CFAP46, SMU1, NMRK2, PRNP, OLFML2B, CPLX2, TMSB4Y, RBM12B-AS1, FRS3, TMEM184B, SSX2IP, FRAS1, PSMD11, KCNB2, DUSP21,
NDEL1, ALG5, HCRTR1, GATA2, PCBP3, SNX29, SEMA4A, GJA3, PSMB6, DYNC1LI1, DOT1L, TBR1, GRB10, BRAF, DSG2, EEIG1, PYGO1, GAL3ST4, GJA9, IFITM3, ERCC3, PPP1R12B, H2BC6, TPI1, OTUD7B,
TNR, CDC123, TNFSF8, GALR3, VDR, LDHAL6B, MGAT3, PUF60, COL8A1, GCFC2, LPAR1, WASHC4, KDM8, TRDMT1, OR1A1, C22orf31, MAPKAPK2, RNF32, DNM1, CHD9, TRAC, KHNYN, DOCK5, STN1, GPR107,
DLX6, SGSM3, OTULINL, CRMP1, HSD17B14, SSTR4, SPMAP2, ADAT1, CDKN2A, PSMD7, GNAS, S100A4, CDKL5, CAPN1, DEDD, BAZ1A, RASL12, BTC, HIP1R, MED14, ADGRD2, IFT56, KLHL21, ACAP2, CHD3,
MEAK7, RASL11B, HMGA1, STK25, PDE3A, CLUHP3, IPPK, HTR7P1, SGCD, IHH, MED21, GUCA1B, LRRC8E, GPR68, ARL8B, IKBKB, CEMIP2, HEYL, PRORP, CENPT, RDH8, DCAF10, BMP15, DNAJC4, OR7E36P
